# E2F1

Organism: Homo sapiens
Source: Harmonizome dataset CM4AI KOLF21J CRISPRi Gene Perturbation Atlas
Set type: gene perturbation
Association: gene-gene perturbation associations by differential expression of gene A following perturbation of gene B
Measurement: gene expression by RNA-seq

E2F transcription factor 1. The protein encoded by this gene is a member of the E2F family of transcription factors. The E2F family plays a crucial role in the control of cell cycle and action of tumor suppressor proteins and is also a target of the transforming proteins of small DNA tumor viruses. The E2F proteins contain several evolutionally conserved domains found in most members of the family. These domains include a DNA binding domain, a dimerization domain which determines interaction with the differentiation regulated transcription factor proteins (DP), a transactivation domain enriched in acidic amino acids, and a tumor suppressor protein association domain which is embedded within the transactivation domain. This protein and another 2 members, E2F2 and E2F3, have an additional cyclin binding domain. This protein binds preferentially to retinoblastoma protein pRB in a cell-cycle dependent manner. It can mediate both cell proliferation and p53-dependent/independent apoptosis. [provided by RefSeq, Jul 2008] (NCBI Entrez Gene Database, 1869)

Increased expression (268):
HRH4, CYP2E1, WNT3A, OR10A2, SH2D7, AADACL3, PAX8, PAX5, MANSC4, TUBB1, LBP, SSTR3, PPBP, CD1D, KLRK1, UPK3A, UPK3B, SELPLG, NOTO, TNFRSF13B, CHADL, DNAJC5B, EQTN, OR1I1, SLC26A7,
NIPSNAP3B, CIITA, PRTG, ALPK2, B3GNT8, ACOT12, CORO6, AVP, CAPS, CHD5, C21orf140, KLLN, SP6, RPEL1, ABCA6, B3GNT9, CRYGA, MUC20, FBLN7, SERF1A, PTGFR, ABCG4, C2orf80, MS4A15, CRX,
TMPRSS7, KYNU, GNRH2, SETSIP, RAMP1, XPNPEP2, SPMIP1, STYXL2, TMOD4, GBP1, GPX6, ADGRG3, SIM1, FRG2C, SPATA31C1, LMNTD1, IFIT1B, ASB9, ALPG, CRYZL2P-SEC16B, CPHXL2, CIMIP2C, EXOC1L, KIF1C-AS1, RAMACL,
TMEM272, CLEC20A, TEX46, CCNP, GARIN1A, PLPP4, SMIM38, ARL14EPL, OR7D2, OSTN, OLAH, OR8D4, C3orf80, ITK, MAGEB2, OAS3, COX7A1, SOX21, CPNE5, TBX20, SLC22A11, NHLRC4, APOBEC4, KLRF1, NDP,
DYNAP, BEST3, WNT9B, SAMD15, VCX3B, GLIPR1L2, MS4A13, CDSN, PIWIL3, KCNT1, GJA3, SCIN, MOG, IL13RA1, HS6ST2, DCAF12L2, GDPD4, NGB, ANKRD55, SLC4A1, PTPN22, DUSP26, DES, INSM1, RGS8,
C9orf57, ECM1, CALML6, PLCD4, MAGEB17, HSD11B1, DAW1, ADGRD2, PCDHGB6, ZC3H11D, KLK7, FAM209A, THTPA, IRGM, CAMK2B, CAMK2A, UGT2B17, SLC6A13, CLEC4C, ALDH3B2, CEBPA, GP5, IGF1, KCNK7, RSAD2,
CH25H, FBXO47, MUCL1, ZNF703, GABRB1, RSPH10B, PEBP4, ACKR1, TICAM1, IL33, SHISA3, CNGB1, SLX1B, ADRA1B, TMPRSS15, ITGA8, GBX1, BIN2, F9, SLC17A3, FCER1G, CHST5, SNAI2, GRM6, GALNTL5,
C16orf54, DCST2, IRX1, KIF12, VMO1, SLC22A2, HLA-G, PRRX1, MMP9, CHRM1, LGALS14, MT1M, ORM2, CARNS1, CARD6, CARD9, DEFB134, TMEM86B, ABLIM3, LACTB, SLC51B, EFCC1, CLCA1, HAUS8, TNFAIP6,
ADD3, DISP2, TUBA4B, HUS1B, WAS, APOBEC3B, PTAFR, RGL4, VOPP1, ACTG2, GPC6, CCDC117, C1orf53, ZNF582, ATP6V0E2, ARF4, ZFP69B, UQCRHL, LOC122539214, MAOB, PLCXD3, HSD17B3, GOLGA1, ICE1, SNPH,
TRAK2, RPS6KA2, NUDCD1, STRIP1, TMA16, HINT3, TTLL1, ZNF566, HDGFL3, MFAP2, CLPTM1, RPS27A, ARHGEF37, CABP1, TRIM36, BPNT1, ZNF398, SH2B2, RTL6, CHAC2, BCAR1, CDR2, HUNK, CDCA7L, STOM,
UCHL5, MIPEP, ECE1, ZGPAT, SPART, ZDHHC7, SYT14, CYTH1, SHCBP1, SLC7A11, ALG9, GNB1, SDR39U1, MEF2A, ETF1, SETMAR, RAB3GAP1, ENDOV

Decreased expression (109):
- LOC124902694 (uncharacterized LOC124902694)
- JAG2 (jagged canonical Notch ligand 2)
- KHNYN (KH and NYN domain containing)
- OLFM3 (olfactomedin 3)
- SIRT4 (sirtuin 4)
- SMC1B (structural maintenance of chromosomes 1B)
- FOXJ1 (forkhead box J1)
- TPX2 (TPX2 microtubule nucleation factor)
- IKZF3 (IKAROS family zinc finger 3)
- TECTA (tectorin alpha)
- BTBD18 (BTB domain containing 18)
- PSTPIP1 (proline-serine-threonine phosphatase interacting protein 1)
- DKK2 (dickkopf Wnt signaling pathway inhibitor 2)
- COL12A1 (collagen type XII alpha 1 chain)
- SNTN (sentan, cilia apical structure protein)
- SLC5A8 (solute carrier family 5 member 8)
- LRRD1 (leucine rich repeats and death domain containing 1)
- COL7A1 (collagen type VII alpha 1 chain)
- H3C4 (H3 clustered histone 4)
- CFAP100 (cilia and flagella associated protein 100)
- CFAP77 (cilia and flagella associated protein 77)
- CADM3 (cell adhesion molecule 3)
- MASP2 (MBL associated serine protease 2)
- ADORA2B (adenosine A2b receptor)
- RBM46 (RNA binding motif protein 46)
- CYP4V2 (cytochrome P450 family 4 subfamily V member 2)
- PRRT4 (proline rich transmembrane protein 4)
- ZNF24 (zinc finger protein 24)
- ERAS (ES cell expressed Ras)
- TMT1B (thiol methyltransferase 1B)
- SBK2 (SH3 domain binding kinase family member 2)
- GJA9 (gap junction protein alpha 9)
- FGF18 (fibroblast growth factor 18)
- CPZ (carboxypeptidase Z)
- SYN2 (synapsin II)
- KLRB1 (killer cell lectin like receptor B1)
- KCNK2 (potassium two pore domain channel subfamily K member 2)
- TMEM130 (transmembrane protein 130)
- PDE2A (phosphodiesterase 2A)
- NUP214 (nucleoporin 214)
- EMX1 (empty spiracles homeobox 1)
- SLC6A12 (solute carrier family 6 member 12)
- NEK4 (NIMA related kinase 4)
- PCDHAC1 (protocadherin alpha subfamily C, 1)
- C1orf122 (chromosome 1 open reading frame 122)
- PCSK9 (proprotein convertase subtilisin/kexin type 9)
- RPRM (reprimo, TP53 dependent G2 arrest mediator homolog)
- GOLGA8H (golgin A8 family member H)
- CELA2B (chymotrypsin like elastase 2B)
- DNAAF9 (dynein axonemal assembly factor 9)
- PKD1L3 (polycystin 1 like 3, transient receptor potential channel interacting)
- TNFRSF13C (TNF receptor superfamily member 13C)
- ADAMTSL4 (ADAMTS like 4)
- ZNF628 (zinc finger protein 628)
- PSMC1 (proteasome 26S subunit, ATPase 1)
- ERBB3 (erb-b2 receptor tyrosine kinase 3)
- RBM34 (RNA binding motif protein 34)
- CTRL (chymotrypsin like)
- ZCCHC8 (zinc finger CCHC-type containing 8)
- KCP (kielin cysteine rich BMP regulator)
- SUSD5 (sushi domain containing 5)
- VPS33A (VPS33A core subunit of CORVET and HOPS complexes)
- MALSU1 (mitochondrial assembly of ribosomal large subunit 1)
- MIEN1 (migration and invasion enhancer 1)
- SLC25A6 (solute carrier family 25 member 6)
- C19orf53 (chromosome 19 open reading frame 53)
- ZFAND4 (zinc finger AN1-type containing 4)
- VAV3 (vav guanine nucleotide exchange factor 3)
- POGK (pogo transposable element derived with KRAB domain)
- KHK (ketohexokinase)
- PHF23 (PHD finger protein 23)
- PARM1 (prostate androgen-regulated mucin-like protein 1)
- EEF1A2 (eukaryotic translation elongation factor 1 alpha 2)
- EFHC2 (EF-hand domain containing 2)
- TMEM221 (transmembrane protein 221)
- SSNA1 (SS nuclear autoantigen 1)
- DNAJC2 (DnaJ heat shock protein family (Hsp40) member C2)
- ZFHX2 (zinc finger homeobox 2)
- NDUFA2 (NADH:ubiquinone oxidoreductase subunit A2)
- PDIK1L (PDLIM1 interacting kinase 1 like)
- SIVA1 (SIVA1 apoptosis inducing factor)
- SUPV3L1 (Suv3 like RNA helicase)
- UBA6 (ubiquitin like modifier activating enzyme 6)
- CNMD (chondromodulin)
- RABGAP1L (RAB GTPase activating protein 1 like)
- DNAJB9 (DnaJ heat shock protein family (Hsp40) member B9)
- ZBED1 (zinc finger BED-type containing 1)
- HS2ST1 (heparan sulfate 2-O-sulfotransferase 1)
- ATXN7 (ataxin 7)
- MELK (maternal embryonic leucine zipper kinase)
- SERPINB6 (serpin family B member 6)
- METTL17 (methyltransferase like 17)
- KMT2C (lysine methyltransferase 2C)
- SOX4 (SRY-box transcription factor 4)
- ZNF699 (zinc finger protein 699)
- CRB3 (crumbs cell polarity complex component 3)
- IL15 (interleukin 15)
- FBXL2 (F-box and leucine rich repeat protein 2)
- CHRDL1 (chordin like 1)
- FCHSD2 (FCH and double SH3 domains 2)
- MAFB (MAF bZIP transcription factor B)
- ZBTB33 (zinc finger and BTB domain containing 33)
- STK16 (serine/threonine kinase 16)
- ANXA7 (annexin A7)
- PHF12 (PHD finger protein 12)
- ZNF296 (zinc finger protein 296)
- PARN (poly(A)-specific ribonuclease)
- GLI4 (GLI family zinc finger 4)
- SKA2 (spindle and kinetochore associated complex subunit 2)
